Organism: Homo sapiens
Source: Enrichr library LINCS L1000 Chem Pert
Set type: genes differentially expressed after treatment with a drug or compound
Resource: https://clue.io/

Up-regulated or higher (49):
ERLIN1, GABRR2, CDKN2D, TIMM17B, DCTD, COL5A1, CLDN9, DSG2, CRYGA, CD84, FERMT2, LYRM1, BATF, GPATCH3, CDHR1, ATP2B1, CRYGC, PSME2, GPR25, ADM, CENPN, CACNA1I, ARHGEF40, ELMO1, EIF2B3,
PIK3R3, ASB1, HROB, APOE, DEGS1, TFDP1, STX1A, DAXX, OXCT1, RPN1, STAT5B, RETREG2, APAF1, AKT1, ITGB5, NAXD, NOTCH1, CHIC2, HGF, CD86, ARID1A, FUBP1, ATP5MJ, CRLF2

Down-regulated or lower (15):
ACOX1, ALDH1A3, ATXN2L, CRTAP, DCAF11, DICER1, GAL, GGCX, GRM4, H3C11, MVB12B, NALF2, NPY4R, PDE6G, TCF12

Gene list: CPC019 VCAP 24H-BRD-K70714754-10.0
